CPC005 A375 24H-quinacrine dihydrochloride dihydrate-10.0
Homo sapiens, Enrichr library LINCS L1000 Chem Pert

Set type: genes differentially expressed after treatment with a drug or compound
Resource: https://clue.io/

Up-regulated or higher (240):
DNASE1L2, KCTD7, RGS9, YME1L1, L1CAM, KRT5, IFNGR1, NOX4, DCAF11, LIMCH1, BTF3P11, KLKB1, QKI, PAH, HTR1B, NR4A2, CPD, TG, PPP1CC, SERPINB13, IRF1, LAMA2, PRAMEF12, ZNF10, PCNA,
ARHGAP28, ITPKC, TOX4, ERO1A, MAP4K1, LTBP3, CALHM2, LRFN4, PVR, KLHL26, TANC2, ARHGAP19, DDX31, KCNJ3, ATG3, NEU2, OGT, CAST, TOR1AIP1, KDELR2, NPHS2, ADAMTS8, PTPRD, MIA, MARS1,
INPP5B, PSMB1, TCP10L, IQGAP1, PHKA1, KRT4, HACL2, CCND2, TSKU, TGM1, ATP2B1, COPS8, PRKCI, NEMP1, ARHGAP22, IBTK, ITIH4, ZNF493, SULT1E1, NPM1, PRPF18, SGF29, TAX1BP1, CYP51A1, IFNW1,
PEA15, TCF21, CEP76, PGAM1, NUDT21, WFDC8, DTX2, NR4A3, HUNK, KCNJ12, OGFRL1, PKLR, TFCP2, NPAT, MAX, DOCK6, BRD3OS, MAPRE3, E4F1, MTCL1, HLA-DRA, KCNA3, REEP4, UGCG, KAZALD1,
KCNMA1, KDM6A, ACAA2, TANK, LMO4, IL17RC, PAX4, IL27RA, HUS1, SLC27A3, PROM1, WASHC3, RPA1, TM4SF1, APMAP, ITPK1, TCF3, COX7C, HAVCR1, IDS, TAFAZZIN, NPHS1, INTS9, ITPR1, FBXO21,
NASP, ANAPC5, PLXNB2, RTN3, PSG3, TBC1D16, NPDC1, CSF2RA, BCL6, ULK2, ZNF329, IQSEC3, IGHMBP2, NOS2, TMEM156, MDN1, ITCH, LOXL2, ZNF821, LAMA1, COPS7B, KDM4A, YRDC, ADRA1A, ZKSCAN4,
STUM, HSPA1L, PRAMEF11, IL16, APOOL, ZNF646, DMWD, NR2E3, KCNQ2, TGM2, GGT1, LOX, PRDM4, TXNRD1, TMPRSS3, CDC14B, ATXN1, HSPG2, WSB1, CBLB, PTMA, ESR1, PLCE1, DTNA, ACD,
FBXO7, FRZB, RBM42, PATJ, NR0B1, VEGFA, IPO7, TMEM63A, MAPK1IP1L, RETSAT, USP15, NCR1, CACNA1I, TALDO1, POLR2I, THAP9, OPRPN, PIP, PIP4K2A, LTBR, H2AX, CEND1, COPZ1, OR10J1, TBC1D1,
NR0B2, ENDOU, NPEPL1, JMJD7, KCND3, MTMR1, DGKE, PPP1R13L, APOA1, OAT, PPP1CB, RREB1, GSAP, PPFIBP2, HNRNPH2, KIF22, IL12A, FERMT2, TRAPPC6A, NEUROD6, IPPK, ITGA2B, ATP5MJ, TCP11L1, ZBTB24,
UBAP2L, PGGT1B, PPP1R14B, MPZL1, MSX1, AFF1, OCEL1, PHACTR1, NOTCH2, CNMD, NRP1, NOX1, SLC29A1, IDUA, PLSCR2

Down-regulated or lower (146):
- ABCC6 (ATP binding cassette subfamily C member 6)
- ABCC8 (ATP binding cassette subfamily C member 8)
- ABCG1 (ATP binding cassette subfamily G member 1)
- ACKR4 (atypical chemokine receptor 4)
- ACSBG1 (acyl-CoA synthetase bubblegum family member 1)
- ADA2 (adenosine deaminase 2)
- ADCY2 (adenylate cyclase 2)
- ADH5 (alcohol dehydrogenase 5 (class III), chi polypeptide)
- ADO (2-aminoethanethiol dioxygenase)
- AKR1C1 (aldo-keto reductase family 1 member C1)
- ALDOAP2 (ALDOA pseudogene 2)
- ALX3 (ALX homeobox 3)
- ANKRD12 (ankyrin repeat domain 12)
- APIP (APAF1 interacting protein)
- ARHGAP15 (Rho GTPase activating protein 15)
- ARHGAP25 (Rho GTPase activating protein 25)
- ARID1A (AT-rich interaction domain 1A)
- ARID5B (AT-rich interaction domain 5B)
- ARRB2 (arrestin beta 2)
- ARTN (artemin)
- ASAP3 (ArfGAP with SH3 domain, ankyrin repeat and PH domain 3)
- ASPH (aspartate beta-hydroxylase)
- ATP2A3 (ATPase sarcoplasmic/endoplasmic reticulum Ca2+ transporting 3)
- ATP2B2 (ATPase plasma membrane Ca2+ transporting 2)
- ATP2C1 (ATPase secretory pathway Ca2+ transporting 1)
- ATP4A (ATPase H+/K+ transporting subunit alpha)
- ATXN7L1 (ataxin 7 like 1)
- BABAM2 (BRISC and BRCA1 A complex member 2)
- BCAT1 (branched chain amino acid transaminase 1)
- BCR (BCR activator of RhoGEF and GTPase)
- BEND5 (BEN domain containing 5)
- BFAR (bifunctional apoptosis regulator)
- BHLHE40 (basic helix-loop-helix family member e40)
- BIRC2 (baculoviral IAP repeat containing 2)
- BNC1 (basonuclin zinc finger protein 1)
- BTG3 (BTG anti-proliferation factor 3)
- BTN2A1 (butyrophilin subfamily 2 member A1)
- BUB1 (BUB1 mitotic checkpoint serine/threonine kinase)
- CA12 (carbonic anhydrase 12)
- CALM1 (calmodulin 1)
- CALM3 (calmodulin 3)
- CAMK2B (calcium/calmodulin dependent protein kinase II beta)
- CANX (calnexin)
- CAPNS1 (calpain small subunit 1)
- CCDC33 (coiled-coil domain containing 33)
- CCL13 (C-C motif chemokine ligand 13)
- CCR10 (C-C motif chemokine receptor 10)
- CD33 (CD33 molecule)
- CD6 (CD6 molecule)
- CD69 (CD69 molecule)
- CD81 (CD81 molecule)
- CDH15 (cadherin 15)
- CEACAM1 (CEA cell adhesion molecule 1)
- CEACAM5 (CEA cell adhesion molecule 5)
- CENPC (centromere protein C)
- CEP83 (centrosomal protein 83)
- CEP85 (centrosomal protein 85)
- CGREF1 (cell growth regulator with EF-hand domain 1)
- CHD7 (chromodomain helicase DNA binding protein 7)
- CHMP2B (charged multivesicular body protein 2B)
- CIAO1 (cytosolic iron-sulfur assembly component 1)
- CIB2 (calcium and integrin binding family member 2)
- CLDN18 (claudin 18)
- CLPP (caseinolytic mitochondrial matrix peptidase proteolytic subunit)
- CNOT4 (CCR4-NOT transcription complex subunit 4)
- COBL (cordon-bleu WH2 repeat protein)
- COL1A1 (collagen type I alpha 1 chain)
- COL9A2 (collagen type IX alpha 2 chain)
- CPNE1 (copine 1)
- CPS1 (carbamoyl-phosphate synthase 1)
- CRNN (cornulin)
- CSNK2A1 (casein kinase 2 alpha 1)
- CSPG4 (chondroitin sulfate proteoglycan 4)
- CSTF2 (cleavage stimulation factor subunit 2)
- CTNND1 (catenin delta 1)
- CYFIP2 (cytoplasmic FMR1 interacting protein 2)
- CYP1A1 (cytochrome P450 family 1 subfamily A member 1)
- CYP2A7 (cytochrome P450 family 2 subfamily A member 7)
- CYRIA (CYFIP related Rac1 interactor A)
- DBT (dihydrolipoamide branched chain transacylase E2)
- DDR1 (discoidin domain receptor tyrosine kinase 1)
- DDX17 (DEAD-box helicase 17)
- DENR (density regulated re-initiation and release factor)
- DEPDC5 (DEP domain containing 5, GATOR1 subcomplex subunit)
- DERA (deoxyribose-phosphate aldolase)
- DHRS2 (dehydrogenase/reductase 2)
- DNAH3 (dynein axonemal heavy chain 3)
- DNAJC2 (DnaJ heat shock protein family (Hsp40) member C2)
- DNAL4 (dynein axonemal light chain 4)
- DYNC2LI1 (dynein cytoplasmic 2 light intermediate chain 1)
- EBP (EBP cholestenol delta-isomerase)
- EDNRB (endothelin receptor type B)
- EGFR (epidermal growth factor receptor)
- EML3 (EMAP like 3)
- EPHB3 (EPH receptor B3)
- ERG (ETS transcription factor ERG)
- ESPL1 (extra spindle pole bodies like 1, separase)
- ESR1 (estrogen receptor 1)
- ESRRA (estrogen related receptor alpha)
- EVA1B (eva-1 homolog B)
- FAM114A2 (family with sequence similarity 114 member A2)
- FAM3A (FAM3 metabolism regulating signaling molecule A)
- FGFR1 (fibroblast growth factor receptor 1)
- FN1 (fibronectin 1)
- FOS (Fos proto-oncogene, AP-1 transcription factor subunit)
- FXR1 (FMR1 autosomal homolog 1)
- GAA (alpha glucosidase)
- GABRA4 (gamma-aminobutyric acid type A receptor subunit alpha4)
- GCAT (glycine C-acetyltransferase)
- GINS1 (GINS complex subunit 1)
- GP2 (glycoprotein 2)
- GPATCH8 (G-patch domain containing 8)
- H2BC8 (H2B clustered histone 8)
- HACD3 (3-hydroxyacyl-CoA dehydratase 3)
- HADHB (hydroxyacyl-CoA dehydrogenase trifunctional multienzyme complex subunit beta)
- HCG4 (HLA complex group 4)
- HEG1 (heart development protein with EGF like domains 1)
- HELZ (helicase with zinc finger)
- HFE (homeostatic iron regulator)
- HK2 (hexokinase 2)
- HTR3A (5-hydroxytryptamine receptor 3A)
- IHH (Indian hedgehog signaling molecule)
- IPO13 (importin 13)
- ITGAE (integrin subunit alpha E)
- KAT6A (lysine acetyltransferase 6A)
- MAP2K5 (mitogen-activated protein kinase kinase 5)
- NOP14-AS1 (NOP14 antisense RNA 1)
- NR1I2 (nuclear receptor subfamily 1 group I member 2)
- NTRK2 (neurotrophic receptor tyrosine kinase 2)
- PGM1 (phosphoglucomutase 1)
- PPP1R17 (protein phosphatase 1 regulatory subunit 17)
- PRKAR1B (protein kinase cAMP-dependent type I regulatory subunit beta)
- PSME1 (proteasome activator subunit 1)
- SPR (sepiapterin reductase)
- STAT5B (signal transducer and activator of transcription 5B)
- SUGCT (succinyl-CoA:glutarate-CoA transferase)
- TBC1D31 (TBC1 domain family member 31)
- TFDP1 (transcription factor Dp-1)
- TLE1 (TLE family member 1, transcriptional corepressor)
- TMCO1 (transmembrane and coiled-coil domains 1)
- TMEM109 (transmembrane protein 109)
- TMEM268 (transmembrane protein 268)
- TNFRSF4 (TNF receptor superfamily member 4)
- YJU2 (YJU2 splicing factor homolog)
- ZMIZ1 (zinc finger MIZ-type containing 1)
- ZNF586 (zinc finger protein 586)
